BRD-A82096673_KUC103428N_A549_24.0_h_10.0_um
Homo sapiens, Harmonizome dataset LINCS L1000 CMAP Signatures of Differentially Expressed Genes for Small Molecules

Set type: small molecule perturbation
Association: gene-small molecule associations by differential expression of gene following small molecule perturbation
Measurement: gene expression by L1000 assay

Increased expression (45):
- SFN (stratifin)
- TSC22D3 (TSC22 domain family member 3)
- IGFBP7 (insulin like growth factor binding protein 7)
- PHGDH (phosphoglycerate dehydrogenase)
- IGKV4-1 (immunoglobulin kappa variable 4-1)
- RAP2A (RAP2A, member of RAS oncogene family)
- CST3 (cystatin C)
- SERPINA1 (serpin family A member 1)
- S100P (S100 calcium binding protein P)
- TNFAIP8 (TNF alpha induced protein 8)
- TACSTD2 (tumor associated calcium signal transducer 2)
- PCK2 (phosphoenolpyruvate carboxykinase 2, mitochondrial)
- PDLIM5 (PDZ and LIM domain 5)
- KCNJ16 (potassium inwardly rectifying channel subfamily J member 16)
- IGHM (immunoglobulin heavy constant mu)
- KYNU (kynureninase)
- S100A2 (S100 calcium binding protein A2)
- PSAT1 (phosphoserine aminotransferase 1)
- DDIT4 (DNA damage inducible transcript 4)
- MAP4K4 (mitogen-activated protein kinase kinase kinase kinase 4)
- NNMT (nicotinamide N-methyltransferase)
- TFPI (tissue factor pathway inhibitor)
- FOSL1 (FOS like 1, AP-1 transcription factor subunit)
- ZBTB38 (zinc finger and BTB domain containing 38)
- EVI2A (ecotropic viral integration site 2A)
- INTS6 (integrator complex subunit 6)
- TGFBR2 (transforming growth factor beta receptor 2)
- OLFM4 (olfactomedin 4)
- VEGFA (vascular endothelial growth factor A)
- SPINK4 (serine peptidase inhibitor Kazal type 4)
- KCTD12 (potassium channel tetramerization domain containing 12)
- SLC7A11 (solute carrier family 7 member 11)
- DDX10 (DEAD-box helicase 10)
- ANXA10 (annexin A10)
- PRSS2 (serine protease 2)
- 1060P11.3
- EPS8 (EGFR pathway substrate 8, signaling adaptor)
- WWP1 (WW domain containing E3 ubiquitin protein ligase 1)
- PLAT (plasminogen activator, tissue type)
- TFAP2A (transcription factor AP-2 alpha)
- GARS1 (glycyl-tRNA synthetase 1)
- HNMT (histamine N-methyltransferase)
- EIF4EBP1 (eukaryotic translation initiation factor 4E binding protein 1)
- SH3YL1 (SH3 and SYLF domain containing 1)
- SRC (SRC proto-oncogene, non-receptor tyrosine kinase)

Decreased expression (48):
AK1, CCN3, CCND3, CD24, CD36, CDKN2C, CELF2, CKB, COL5A2, CP, CSRP2, CST6, DHCR24, FABP4, FHOD3, FNBP1, FZD7, GAL, HLA-DQA1, HMGN3, IDH2, IGL, KIF20A, LSM14A, LTF,
MEG3, MN1, MTUS1, PBK, PEG10, PFKFB3, PFKM, PLAGL1, PRKAR2B, PTCH1, RAD23B, RFX5, RPL39L, SCD, SLC11A2, SLC26A2, SUPV3L1, TCF4, TFAP2B, TPD52L1, TUBB6, UCHL1, VTCN1
